# CPC009 A549 24H-BRD-K55127335-10.0

Organism: Homo sapiens
Source: Enrichr library LINCS L1000 Chem Pert
Set type: genes differentially expressed after treatment with a drug or compound
Resource: https://clue.io/

Up-regulated or higher (81):
CEP192 ENPP1 HYOU1 CAP2 CEP76 SH3BP5 AKR1B1 PHKB DTX2 HLF ABCA6 GRK4 LAMB4 ATP1B1 RTN3 XBP1 APMAP DUSP3 HTR5A PAH AFF1 HLTF ATP2B1 CCL18 GDF10
PPARG PHKA1 NPAS2 CA3 LAG3 TBC1D1 REEP5 TGM1 DR1 BAHCC1 RARB EZH2 MLEC QKI BAIAP2 CCHCR1 CLCNKB BAZ2A NPC1 B4GALT7 PTMA ACAA2 ALDH3A2 TMT1A EI24
CEP104 BCKDHB DLEC1 ATP6V0A1 C1QB NR4A2 AKAP13 TM4SF1 LMO4 PTPRB RAD50 LOX PDGFRA IL16 MARS1 CDC14B LDB3 PNP PRPF18 SLC26A1 CTBP2 AAGAB MAB21L1 CYP2A6 CCND2
APOOL TAF1A IFNW1 NCK2 EMC7 L1CAM

Down-regulated or lower (77):
ADCK2, STAMBP, GP9, CD86, ELAVL4, CDK1, ERG, APBB2, APOOL, DHX9, CORO1A, C14orf93, DPM3, MYL9, ABCD1, ACOX1, LOC100287387, CRB1, TSPAN3, ACTB, CD24, CASP10, GHITM, ACTG1, CD8A,
PSMA7, EHD1, ATRX, CCL18, CDC14A, FOLH1, USP14, EHMT1, ARID1A, BFAR, DUSP3, AKTIP, KRT10, CCL5, BABAM2, LSR, PSG1, DNASE2, PGGHG, CES3, MELK, TMEM258, CDK13, CRY2, VPS28,
DPY19L2P2, CASKIN2, ANKHD1, INHBE, SNHG20, B3GALT1, DNAJC6, ARTN, CLN3, GAR1, PAFAH1B3, EP300, TM9SF3, ITGB5, CUL5, APOE, ADD3, DNAJB5, LAGE3, AMT, LONRF3, ASS1, KRT12, HK1, GAD2,
ABCC3, FMO2
